# PIM3 knockdown 96h HT29

Organism: Homo sapiens
Source: Enrichr library L1000 Kinase and GPCR Perturbations
Set type: genes differentially expressed after knockdown, knockout, mutation or overexpression of the named gene
Resource: https://clue.io/

Up-regulated or higher (300):
LAG3, LOC100131825, TGM2, PNN, KSR1, HLA-DMA, EEF2, DYM, EIF4H, SPTBN1, TRGV5, APPBP2, TFE3, LRRC1, SPIDR, CHAT, SLC1A3, NSL1, YARS1, ZNF146, SNHG20, MMP25, DHDDS, CPLANE2, RPL23AP53,
COX8A, ZFP36, ST3GAL5, OGT, SLC35A5, ACSM1, DNAJC16, UCP1, PCID2, LOC100272228, TRMT112, GABRD, PRKD1, CHRNE, BRSK2, PRDM1, ERGIC2, KCNQ1, WNT8B, HOXC8, KLF4, SCN7A, GATA3, IRS4, PODXL2,
HMGXB4, TRIT1, AZIN1, H2AC13, IFNGR1, FAM107A, HTR1A, EIF1, RBM48, ADAM22, KCNC3, LRP10, ITPR2, MAPKAPK2, WDR12, IGLV1-40, SMYD5, SHPK, NPC1, HOXA4, CXCL14, SMARCA4, ARHGEF10, REEP2, KCNC1,
TJP1, RRAGD, UGGT1, CPSF4, TBC1D22B, IKZF5, RPS26, PTGFR, LILRP2, HSPE1, TMEM151B, SPATA31C2, SPATA6, TAAR5, ATOX1, CRX, RPN1, FGF8, HYAL4, TMEM59L, RELB, POU2F3, KLRC3, SYNGR3, IGSF1,
KAZALD1, PTPN6, FCER1G, GLRA1, ADAM20, C19orf53, DEAF1, CALCRL, PLA2G5, FAM8A1, POU6F1, CNOT8, DELEC1, RAB31, RFC1, LOC100130331, CCDC57, SLC19A1, CBLB, SLC6A2, CDC42EP1, DUSP14, S1PR1, PLPPR3, UNC13A,
HPR, HNRNPH1, ADRB1, ANXA5, FOXN1, PSPH, FAM53B, CMKLR2, NPDC1, ZMAT4, SLPI, PPIE, PRELID3B, P4HA1, GLRA2, BET1L, SEC61B, SERPINB4, PDE6A, HECTD4, ITFG1, MRM1, TAOK2, MAGOH2P, BUD31,
GRIK1, GDF5, ERF, RELN, ERN1, ABTB2, CEP164, TMEM184C, DNMT3L, ARFGAP2, RPL35A, LRIT1, MAP1LC3C, LDLRAP1, BRD3, BTRC, SOX18, LRP12, CLTC, TRBC2, IL5RA, PSD, CT62, BTN2A3P, PKNOX1,
PDGFA, SYT2, MRGBP, HOXD12, ASPSCR1, GUCY1A2, GUK1, EIF4EBP1, ETV3, CXCL5, RPL36, ZNF813, ZNF614, ABHD18, RBPJL, GPR27, PHAF1, FKBP8, N4BP3, TMLHE, SETBP1, METTL8, CAPRIN2, HUNK, ADARB2,
TNNT2, SLC1A5, NUCB2, HIF3A, SGF29, RFX1, PEX16, P4HA2, GK3, ITGB8, BIRC2, CEMP1, RWDD2A, HLF, FETUB, RHOA, PCDHA5, ECE1, CD68, CLCN7, VN1R1, USP36, FBXW11, KLF5, ADD1,
FBXL5, LIMS2, GNB1L, H1-1, PEX19, CPLX2, DTNB, PTPRC, TDP1, SYN2, CRACDL, TOR1AIP1, FZR1, TPRA1, RACK1, MYH11, ATXN7L1, MRPS18C, POU4F3, CDKAL1, CYP2F1, SCARB1, PRKAB2, IGH, LUZP2,
INPP5K, CRIPT, MTUS1, AVEN, KLF6, PRKDC, ENPP4, SFRP1, GOLGA8H, RTEL1, LZTS1, NOX3, SNTG2, GTF3C4, ACTR5, CATSPERB, SLC27A5, FLJ11292, GTF2F2, PHLPP1, SENP5, SLC9A7, TBX1, B3GAT3, RPL15,
TMEM94, GPATCH3, MAPRE3, CHRDL1, TREH, GYPE, UPK3B, HARS2, STAMBP, GIP, CALCB, LLPH, MPC2, TMEM74B, EGR4, YIPF1, TEX13B, INPP4A, LUC7L3, ZNF227, CYP2R1, SLC25A44, DCTN6, HOXD9, DIDO1

Down-regulated or lower (300):
PCDHA2, MAP2K7, KIAA0509, CNTNAP1, MEP1B, PPIEL, ATP1B4, TSSK1B, RASA3, NPY4R, EPHB2, VWA7, EPB41L3, NHLH2, NEK11, CLTCL1, HCG4, MYOZ1, CRHR2, CNTNAP2, LSM5, ST6GALNAC2, CLN6, UBR4, FLJ11710,
HPS1, UNC5B, CD4, SOX2, SREK1, H4C8, KLK14, CREB1, SRGAP2, SLC6A4, LOC389906, IFNA1, FOXA2, MYO3A, TRPA1, METTL5, PKD1P1, DES, MPPED1, ARPIN, USB1, VAMP5, ADTRP, RPL30, SNX29P2,
DYNLT3, NIT1, SLC10A1, VEGFC, FBXL18, GLUD2, CD300C, CTSV, CPSF1, SNCG, FTL, BAGE, RGS6, NAT1, DPY19L4, NLRP2, TEX13A, IAPP, UEVLD, CSTF2, TSG101, TMEM50A, COL4A4, DARS1, PHTF2,
GPR3, MEAK7, DSCC1, CAPN10, ZNF3, LINC00597, RPL29, AMHR2, MZT2A, ULK2, LYPLA2P1, PSMC5, SLC6A3, UTP14C, CAT, NFRKB, GNGT1, AP3M2, CUL5, SMUG1, PRKAR2A, EPS8L3, ITGB5, HDGFL3, UBXN4,
UTP18, PDAP1, CCNC, FBXO21, DPY19L1P1, PML, CLEC3B, RPL7A, LBR, DYNC1I2, PAX1, TANK, ZNF44, HOXB8, KCNC4, ANKRD7, EFHC1, KIF3C, RTL8C, WIZ, PTCD2, ETF1, ATRAID, ALOX12P2, VPS37A,
ICAM5, FEZF2, MIA2, IER2, FNBP4, DDX21, SLCO1B1, ACAT2, CDC20, CUL3, GREM2, SEC24C, CFAP44, NPHP4, TPT1, HMGB3P1, CUL7, GLS2, MLH1, CTNND1, GTSE1, SMPDL3B, USP49, ECHDC3, ADAM5,
NFKBIL1, PSG9, SPIN2A, MYCBP2, TRIM46, PPP1R3D, CYFIP1, OR10H2, GSTCD, IQSEC2, DPEP2, VPS16, MLYCD, NUP54, HNRNPK, LIN28A, FDX1, CLEC1B, HEPH, KCNE2, ZFTRAF1, MAPK11, PTK7, LRCH3, MAPT,
CLEC4M, EFCAB14, FAM32A, OR2F1, RASAL2, WDR62, BCAM, SLC28A2, GIPR, PNLIPRP2, RALGAPA1, MYO19, MDFIC, EDA, SEMA4C, TBC1D1, HTR1D, LAMA5, SAP130, VSTM4, STUM, ARMCX4, ABCC1, GINS1, TMEM127,
CBFA2T2, GSTT2, ALOX5, GPR63, GPR31, AGO1, RNF17, CENPU, TSBP1, SLC25A1, MTMR9, ZNF675, RASSF9, GRK3, MSL3, GLB1L, FOXC1, CRHR1, TWF2, MOGAT2, LHCGR, COLEC10, PITX3, OR1F1, GAPDH,
HK2, MTOR, SLC6A5, RAG1, RPL27, CD2AP, TRIM8, PACS1, GNAT1, KNOP1, HS3ST3A1, CSF3, NLK, NKX2-5, MYL4, ZNF287, PRPSAP2, RAD54B, SGPL1, FN1, AGGF1, BICD2, COPS5, MPL, ST14,
TFEC, MYO1A, DBF4, CRYBB1, TUBA1C, DNAI4, TAL1, RPS10, METRN, SIGLEC9, SRSF3, HADH, GABARAPL3, ODAD2, CCDC33, RPS24, SLC35F2, GHRHR, FASTK, COA4, SPINT2, LOC647070, CLSTN3, PSMC1, GAB1,
TM4SF5, IFNAR1, PKDREJ, DUSP21, ATP5PO, ZNF711, TUBA1B, MRNIP, MAG, AFF4, LOC440792, ASPM, KPNA1, SAG, CCNT2, FAM193A, RSPH6A, ZWINT, PCDHB17P, NUBP1, ANKFY1, CYB561, NYNRIN, OSTM1, ZCCHC10
